Organism: Homo sapiens
Source: KnockTF
Method: differential expression after knockdown or knockout of a transcription factor or cofactor; direction is not given

Most changed genes, in the source's order (500):
SERPINB2, KRT81, INHBB, EEF1A2, CHSY3, HLA-DPB1, PRKX, SEMA4D, RASGEF1A, NPNT, CPLX1, GJB6, UGT8, APCDD1, PCDH10, SHISA3, LRRC31, FAM30A, HLA-DPA1, SLC2A6, FAR2, DSC1, LYPD1, HMGN5, SOX2,
IFI44L, LCP1, RLN2, MGMT, CCR7, PLAGL1, TCHH, PTPRZ1, NR2E1, HORMAD1, NEUROD4, NLRP7, VTCN1, SCN3A, NR2F1, HSPA12A, LCTL, ADH1C, SGCE, MSX2, GJB2, KCND2, DPY19L2P3, SLC30A10, CELP,
TAAR8, CDH12, HAVCR1, GABRP, LILRP2, ZSCAN1, FST, RBM11, SERPINA6, MAL, CCDC141, UGT2B17, TRIM71, BTF3P11, KRT14, ANKRD1, CPVL, FAM106A, FSCB, IL33, BMPR1B, MYF5, APOBEC3G, SEMA3E, WNT10B,
ELAPOR2, IL4, CCDC24, TMEM140, CD74, FCGR1A, C11orf65, GIMAP4, MAN1A1, RIT2, ZNF556, DEFB1, CYP4F22, NLRP4, DHX58, ZNF22, PTTG2, SNORD114-3, SELENOP, KRTAP4-5, MAMDC4, MYBPC1, CPNE5, LUM, PPEF1,
CRYGA, CIMIP6, NT5M, ALLC, SPEM2, PSG3, NECTIN3, DPY19L1P1, PNPLA1, VMO1, HBBP1, TENT5C, CDC42EP5, PLCE1, TPPP3, DQX1, MAGEA11, GALNT14, GAL3ST3, VIM, SLC9A2, GRTP1, PDZK1, SLC6A1, NEURL2,
SYT8, LANCL3, KRTAP4-11, BTBD18, TMEM61, CEL, DMRT1, CORO7, PRR15, ETV4, PLA1A, CPE, CST9L, SMCR5, PSPH, NDST3, TCIM, TTLL7, IGSF21, OR2A4, TIMM23, CDRT15L2, TMEM150B, ZSWIM2, DDX19B,
GPR171, TMEM63C, CRISP2, BATF2, SPO11, SCN10A, LRRC34, DNAJB8, SFTA2, PHYHD1, FNBP1L, ESX1, SPINK5, CCL22, GUSBP1, DOCK8-AS1, CYRIA, LOC100268168, GKN1, ATP8B4, FOSL1, HPR, OR2L13, RGN, P2RY14,
ATXN3L, ELOVL4, CCDC85A, GPR19, SEC31B, RGS17, SSBP2, OR7A5, PHACTR3, KCTD19, DRC7, CPO, MAMLD1, HTR1B, NLRP14, IGFBP2, PXDNL, OR2B2, LOC100505478, IL19, MBL2, PGAM2, TRIM58, COL15A1, LRRC4B,
S1PR1, PRKAR2B, PEG10, FN1, NOX3, CTXN3, RP1L1, RFTN1, LOH12CR2, MACROH2A2, ZC3H12D, PRSS3, C8orf34, ETNK2, POU2AF2, NECAB1, DIO1, HTRA1, TTC29, GALNT9, IRF9, FCRL3, GUCY2C, TAS2R39, MT4,
TSSK4, DOCK10, NALF1, TMED6, FAM9A, IGSF11, IL1R2, DNMT3L, NAALADL2, EDN2, RGS2, IL13RA2, ENHO, INPP5D, CXorf65, SATB1, CST5, NPBWR2, RBP3, TRIM9, TAS2R41, ADGRL4, NLRC3, PTPRH, C12orf75,
HOXD12, TPTE, COL21A1, FGF23, PSORS1C1, TPSD1, LOC284788, H1-4, CR1L, TECRL, PRRX2, TIPE3, APLP1, OR2C3, CYP4F12, TSHB, APCDD1L, CAGE1, SLC5A4, RSAD2, GAST, SUMF2, PYCARD, KRABD2, KCNAB2,
HPD, SERPINF2, TMEM175, PBX1, TXNIP, RTP3, DYNLRB2, HYAL4, ZCCHC13, ADRA2C, HOXD13, TIMD4, TOX, HPGD, HAS2, LOC100129917, GLT8D2, FOXD3, MMRN1, DOCK8, DNAJC6, SFTA3, PLPPR3, MYBPH, ABCD2,
GSX2, DACT2, CDKN1C, LRP12, NINJ2, SSTR5, KLK5, LOC652276, TDRD6, PKHD1L1, RAB4B, HLA-DRA, SLC13A5, ATP12A, PCK1, ZNF549, HEATR4, GRB14, CORO2B, GJA1, CCDC89, CCR4, RPL3L, GRAMD1B, NR3C2,
TAGLN, CYP11A1, PLEKHO1, HOXB1, RAB9BP1, ACSBG2, GRK1, PATL2, ZMYND15, SLC46A3, GPR65, GALP, F10, CTF1, LOC284632, ANTXR2, GAS2, RCVRN, CYP4B1, GUCY1B2, RASD2, CXCR1, SLC35D3, SIGLEC16, SOHLH1,
HTR2B, B3GNT7, RSPO1, GAL, GRHL3, SORT1, KRT12, ZNF497, FAM47E, RFPL1S, CFAP161, ZNF461, FGR, VOPP1, TPH2, SEMG1, CCL5, KCTD21, BASP1-AS1, RASSF9, NRSN1, SYDE2, SERPINF1, PROS1, SLC16A7,
ANKRD2, KCNU1, PDPN, CXCL3, OGN, CLC, TBC1D21, ZNF613, ITIH3, RAB40AL, LINC02915, MTTP, IFNK, AANAT, KRT2, YPEL4, RHBG, KRT23, DMRTA2, SCEL, REN, HSD3B1, RGS7, TTYH1, VWDE,
MPP7, NXPH1, CXCL11, STEAP2, HAO1, RTL9, SLC4A3, HOATZ, TMPRSS11E, PAG1, KIAA0513, TH, PCDHAC2, C3orf62, TSSK1B, TLE1, FIGLA, PSD2, PMEPA1, FIBCD1, CD1D, FBXO17, ALDH1A2, PORCN, LHX3,
WDR64, GBP5, ZPLD1, CYP2C8, HMGCS1, ZBTB10, LOC440028, TLX3, LOC152225, OR2F2, MYCBPAP, RCAN2, CLDN14, ARHGAP31, CDH10, KCNE2, CAMK1D, PRX, GPHB5, KCNJ16, SLC19A4P, MBLAC1, IFIT1, CSF1, ZBED2,
KRT72, SGCG, CSF2RB, BTLA, GTSF1L, ZNF674, GLRB, TCF7L1, CIB4, LRRC19, CHN1, CLEC12B, PCDHB1, TRPM5, KANK3, POF1B, VCAM1, IL32, SLC44A3, ZNF831, STON1, TRIM17, PRTN3, H2AC6, HDX,
ZNF682, CT62, ST6GALNAC3, GBP2, ARRB2, ZNF425, ZPBP2, FSIP2, ACOT12, KRT27, ICAM2, TBKBP1, RNF112, SH3GL1P1, SLCO5A1, CDYL2, DLX1, HIGD1B, GAPDHS, ABCA4, RNF122, SPMIP8, KCNJ11, ZNF366, ITGBL1

Perturbed factor: PTEN (DataSet_01_301)
